# CPC006 LOVO 6H-BRD-K45399554-10.0

Organism: Homo sapiens
Source: Enrichr library LINCS L1000 Chem Pert
Set type: genes differentially expressed after treatment with a drug or compound
Resource: https://clue.io/

Up-regulated or higher (101):
- AAK1 (AP2 associated kinase 1)
- ABR (ABR activator of RhoGEF and GTPase)
- ADCY9 (adenylate cyclase 9)
- ADD3 (adducin 3)
- ADGRE5 (adhesion G protein-coupled receptor E5)
- ADH5 (alcohol dehydrogenase 5 (class III), chi polypeptide)
- AFF1 (ALF transcription elongation factor 1)
- AKAP13 (A-kinase anchoring protein 13)
- ALDOC (aldolase, fructose-bisphosphate C)
- ALMS1 (ALMS1 centrosome and basal body associated protein)
- AOX1 (aldehyde oxidase 1)
- APMAP (adipocyte plasma membrane associated protein)
- ARID3B (AT-rich interaction domain 3B)
- ASMT (acetylserotonin O-methyltransferase)
- ASRGL1 (asparaginase and isoaspartyl peptidase 1)
- ATAD2 (ATPase family AAA domain containing 2)
- BATF (basic leucine zipper ATF-like transcription factor)
- C5 (complement C5)
- CA14 (carbonic anhydrase 14)
- CACYBP (calcyclin binding protein)
- CASP1 (caspase 1)
- CASP10 (caspase 10)
- CBLL1 (Cbl proto-oncogene like 1)
- CCDC144A (coiled-coil domain containing 144A)
- CCL25 (C-C motif chemokine ligand 25)
- CD33 (CD33 molecule)
- CD3G (CD3 gamma subunit of T-cell receptor complex)
- CD4 (CD4 molecule)
- CDC14B (cell division cycle 14B)
- CDH3 (cadherin 3)
- CENPN (centromere protein N)
- CHRDL1 (chordin like 1)
- CLCN7 (Cl-/H+ antiporter 7)
- CLPX (caseinolytic mitochondrial matrix peptidase chaperone subunit X)
- CNKSR1 (connector enhancer of kinase suppressor of Ras 1)
- CNOT6 (CCR4-NOT transcription complex subunit 6)
- COL4A3 (collagen type IV alpha 3 chain)
- COL8A1 (collagen type VIII alpha 1 chain)
- COL8A2 (collagen type VIII alpha 2 chain)
- CRIPT (CXXC repeat containing interactor of PDZ3 domain)
- CRISP1 (cysteine rich secretory protein 1)
- CSHL1 (chorionic somatomammotropin hormone like 1)
- CTF1 (cardiotrophin 1)
- CTRB2 (chymotrypsinogen B2)
- CYP3A43 (cytochrome P450 family 3 subfamily A member 43)
- DNTTIP2 (deoxynucleotidyltransferase terminal interacting protein 2)
- DSG2 (desmoglein 2)
- EAF2 (ELL associated factor 2)
- EIF4B (eukaryotic translation initiation factor 4B)
- ENPP1 (ectonucleotide pyrophosphatase/phosphodiesterase 1)
- ERLIN1 (ER lipid raft associated 1)
- FAM234B (family with sequence similarity 234 member B)
- FBXO9 (F-box protein 9)
- FPGS (folylpolyglutamate synthase)
- FRMPD1 (FERM and PDZ domain containing 1)
- FRS2 (fibroblast growth factor receptor substrate 2)
- GABBR2 (gamma-aminobutyric acid type B receptor subunit 2)
- GFAP (glial fibrillary acidic protein)
- GGCX (gamma-glutamyl carboxylase)
- GPATCH1 (G-patch domain containing 1)
- GRID2 (glutamate ionotropic receptor delta type subunit 2)
- HEY1 (hes related family bHLH transcription factor with YRPW motif 1)
- HHEX (hematopoietically expressed homeobox)
- HIC2 (HIC ZBTB transcriptional repressor 2)
- HLA-DRA (major histocompatibility complex, class II, DR alpha)
- IER3IP1 (immediate early response 3 interacting protein 1)
- IL13RA1 (interleukin 13 receptor subunit alpha 1)
- IL22RA1 (interleukin 22 receptor subunit alpha 1)
- IRS4 (insulin receptor substrate 4)
- ITGA8 (integrin subunit alpha 8)
- ITSN2 (intersectin 2)
- JUN (Jun proto-oncogene, AP-1 transcription factor subunit)
- LEPR (leptin receptor)
- LMO4 (LIM domain only 4)
- LOX (lysyl oxidase)
- MARS1 (methionyl-tRNA synthetase 1)
- ME2 (malic enzyme 2)
- MNAT1 (MNAT1 component of CDK activating kinase)
- NAXD (NAD(P)HX dehydratase)
- NOLC1 (nucleolar and coiled-body phosphoprotein 1)
- NOTCH1 (notch receptor 1)
- NPM1 (nucleophosmin 1)
- P2RY14 (purinergic receptor P2Y14)
- P2RY2 (purinergic receptor P2Y2)
- PARD3 (par-3 family cell polarity regulator)
- PRKAG2 (protein kinase AMP-activated non-catalytic subunit gamma 2)
- QKI (QKI, KH domain containing RNA binding)
- RBCK1 (RANBP2-type and C3HC4-type zinc finger containing 1)
- RENBP (renin binding protein)
- SLC27A3 (solute carrier family 27 member 3)
- STX1A (syntaxin 1A)
- TAOK2 (TAO kinase 2)
- TCEA2 (transcription elongation factor A2)
- TMEM230 (transmembrane protein 230)
- USP7 (ubiquitin specific peptidase 7)
- XK (X-linked Kx blood group antigen, Kell and VPS13A binding protein)
- ZKSCAN5 (zinc finger with KRAB and SCAN domains 5)
- ZNF674 (zinc finger protein 674)
- ZSCAN5A (zinc finger and SCAN domain containing 5A)
- ZSWIM1 (zinc finger SWIM-type containing 1)
- ZWILCH (zwilch kinetochore protein)

Down-regulated or lower (59):
- PDE4DIP (phosphodiesterase 4D interacting protein)
- ZSCAN12 (zinc finger and SCAN domain containing 12)
- EML3 (EMAP like 3)
- ESRRA (estrogen related receptor alpha)
- ZNF839 (zinc finger protein 839)
- ZSCAN16 (zinc finger and SCAN domain containing 16)
- ZZZ3 (zinc finger ZZ-type containing 3)
- ZZEF1 (zinc finger ZZ-type and EF-hand domain containing 1)
- RNPS1 (RNA binding protein with serine rich domain 1)
- CALY (calcyon neuron specific vesicular protein)
- GFRA2 (GDNF family receptor alpha 2)
- ATF5 (activating transcription factor 5)
- POLR1HASP (POLR1H antisense, pseudogene)
- GPR37 (G protein-coupled receptor 37)
- CD164 (CD164 molecule)
- RC3H2 (ring finger and CCCH-type domains 2)
- ASMTL (acetylserotonin O-methyltransferase like)
- DNM1 (dynamin 1)
- BMP7 (bone morphogenetic protein 7)
- AIF1 (allograft inflammatory factor 1)
- ZPBP (zona pellucida binding protein)
- MAP3K4 (mitogen-activated protein kinase kinase kinase 4)
- RPL18 (ribosomal protein L18)
- SCP2 (sterol carrier protein 2)
- CREB3L1 (cAMP responsive element binding protein 3 like 1)
- CCND3 (cyclin D3)
- ECEL1 (endothelin converting enzyme like 1)
- HSPA13 (heat shock protein family A (Hsp70) member 13)
- ZNRF4 (zinc and ring finger 4)
- ZYX (zyxin)
- KIRREL1 (kirre like nephrin family adhesion molecule 1)
- PLXNA1 (plexin A1)
- ATG9A (autophagy related 9A)
- DUSP7 (dual specificity phosphatase 7)
- ZP2 (zona pellucida glycoprotein 2)
- AURKA (aurora kinase A)
- KIF18B (kinesin family member 18B)
- FKBP4 (FKBP prolyl isomerase 4)
- ZRSR2 (zinc finger CCCH-type, RNA binding motif and serine/arginine rich 2)
- CEP57 (centrosomal protein 57)
- CCR9 (C-C motif chemokine receptor 9)
- COMMD8 (COMM domain containing 8)
- HOXB8 (homeobox B8)
- KCNK7 (potassium two pore domain channel subfamily K member 7)
- AP2S1 (adaptor related protein complex 2 subunit sigma 1)
- CRY2 (cryptochrome circadian regulator 2)
- SESN1 (sestrin 1)
- FOXO1 (forkhead box O1)
- ZNF84 (zinc finger protein 84)
- LHCGR (luteinizing hormone/choriogonadotropin receptor)
- CPOX (coproporphyrinogen oxidase)
- ITCH (itchy E3 ubiquitin protein ligase)
- ZNF93 (zinc finger protein 93)
- COG7 (component of oligomeric golgi complex 7)
- KCND3 (potassium voltage-gated channel subfamily D member 3)
- PKLR (pyruvate kinase L/R)
- SMYD3 (SET and MYND domain containing 3)
- ZNHIT1 (zinc finger HIT-type containing 1)
- CDK10 (cyclin dependent kinase 10)
